Gene list: CXCR4 knockdown 96h A375
Species: Homo sapiens
Database: Enrichr library L1000 Kinase and GPCR Perturbations
Set type: genes differentially expressed after knockdown, knockout, mutation or overexpression of the named gene
Resource: https://clue.io/

Up-regulated or higher (300):
PSAT1, EXOC7, TNR, FGF20, UBR4, LZTS1, RPS18, LINC01711, HECW1, MC1R, TMEM8B, RBPJL, MCM3AP, MIA2, CMKLR2, KDM4A, MED8, HYDIN, GUCY1A2, TAS2R7, SUPT7L, ACTG1, EEF1G, PRAMEF12, PHLDB1,
CCDC134, TMEM94, GML, IFNA10, FGD1, RO60, LGI2, SPTBN5, TNKS, RFX3, OR5I1, FN3K, SMARCA4, DLGAP2, OR2H1, DENND6B, RPS20, PTGER1, HTR4, CBX8, BAIAP2L2, PHF20L1, ARHGAP1, DHODH, TEDAR,
EXTL1, ARL4D, SH3TC2, OR51E2, EBLN2, INTS1, PLXNA3, C1QL1, PRAMEF10, CRYBB2P1, SLC23A2, B3GALT5, OR2F1, ZBTB32, MED12, MC2R, KCNA10, HOXB8, EDC4, KSR1, EFR3B, ACOX1, TPT1, SPDEF, EMX1,
MGAT3, PAX8, RGS14, HTN1, KIF26B, SPIN2A, GOLGA8G, AHSA1, CGRRF1, CHRNB3, INHBA, NPHS1, ANKRD1, ASIP, ALOXE3, BRSK2, OR6A2, USP29, KXD1, FNDC11, SOX30, CANT1, GJB1, TEC, B3GALT1,
LMAN1L, DOCK6, MYH14, TBC1D8B, ABTB2, CLCN7, RPS23, SCAMP5, IVD, TAAR2, CTAGE1, RIMS2, FBXO42, PAH, ANKRD34C, NSD3, SSTR3, RALGAPA1, BRINP2, HEXB, STOML1, POFUT2, MAL, KRT9, EPN3,
VCPKMT, HAO1, LINC03124, SLC38A7, TRIM48, HTT, LONP1, RPL13A, ENTPD7, KCNC4, PTPRH, MEAK7, ZNF592, GPR75, KRT84, GAK, PNN, PFKFB2, EVI5, WWP2, CNNM2, LARGE1, WSCD2, GAPDHS, CEACAM4,
AFF2, IGF1R, SLC5A4, LOC100130354, FARP2, SLC12A3, TLL2, CYP2D6, ZNF556, MTOR, ZMYND8, MASP2, SLC68A1, GAS8-AS1, ZNF518A, PLXNB3, PLA2R1, CHRM4, PRKCG, SLC19A4P, ZNF287, OVOL2, CARD14, GBF1, C6orf47,
MGC2889, RPS4X, ITSN2, ARHGEF38, RAP1GAP, TREH, TRHR, PRDM5, RPL7A, PLCE1, RPS2P45, SYT12, RNH1, GFM1, OGA, DDX49, CHRNE, SP2, KISS1, EDRF1, F11, PVT1, KDM2A, KPLCE, EPCAM,
FRAS1, RPL23A, CDK5R1, PKDREJ, IGSF9B, KLHL18, KCNQ2, ZNF205-AS1, SART3, KAZALD1, HSPA9, OR7E24, TRAPPC9, NBR2, IL36R, URB1, RECQL5, LIMS3, EFCAB6, HLA-DMA, CYP2B6, GRIN2C, RANBP17, GOLGA1, RALYL,
TOPBP1, CEP164, WHRN, NELFE, HLA-DRB6, TOGARAM1, E2F3, BFSP2, PTH1R, COQ4, HPS1, XPNPEP2, RPL39, SOX1, RENBP, CHN1, CPLANE2, KCNJ10, MAPK4, ZC3H11A, RPL34, NFKB2, C5AR2, SMIM2, ITIH4,
HUWE1, RPS10, CRX, TFPT, TCL6, SUGP1, CEP41, TRIM15, GHSR, TMPRSS5, WAPL, RPL37, OTOF, SLC22A13, XYLB, A4GNT, USP34, SLC4A5, RPL41, CCKAR, EEF1A1, NSUN7, GRM5, ZNF10, TNFRSF4,
MYO15B, ARFGEF2, DLEC1, APAF1, UGT2B15, ARSF, CEP131, GAPDH, CLDN14, KDM4C, AGRP, RAPGEF3, GRIA4, NPY4R, AIFM1, XIAP, TRPA1, OSBP, DRICH1, ZZEF1, PPIA, MTF1, CCDC71, NAA60, SLC34A1

Down-regulated or lower (300):
HTR1D, ITGB1, SDHAF1, ETV3, CCDC85B, CCDC121, SHH, STRN, ATAD5, ELOA2, CDKL2, RPS27, CEP97, BTN3A1, DALRD3, SIRT5, AURKA, FOXN3-AS2, TOMM22, RBM12B-AS1, GPR31, IMPG2, HTR6, CNGB3, RCE1,
EDDM3B, LOC100130331, RHEB, NMUR1, KLF8, PLK4, PGK1, CRYGC, MAP2K5, METTL16, LMX1B, RSU1, IRGC, LIMD1, TRBV10-2, DNM1L, FGF8, PAX3, NUP88, BPY2, GPN1, FGF6, PIGO, HSPA8, SEC22A,
CHRNA4, MAGEA8, MTAP, LBX1, HOXA2, CCT8L2, RAB26, SEC14L4, THOC5, SEMA6C, NENF, ADPGK, ARFRP1, HMGCS1, SLC25A23, MEN1, RAD21L1, SLC22A14, TNXB, LHX5, PPP1R2C, PPP2R5A, AMELX, UCP3, ZBP1,
MBD2, GNAT3, OR2B2, SNX6, TPGS2, PLEKHH3, SLC9D1, INTS15, THAP11, NEUROD4, ZDHHC3, ADCY10, OPRD1, IL4, CASC3, CYP2R1, SEC14L3, RASSF8, TCP10L3, SNTB2, HIVEP1, IL17RC, HDAC3, JADE2, PRLH,
IL17A, C17orf75, FOXP3, RFXAP, SCAI, KCNV2, CDC25C, SUN1, TIMELESS, REEP5, ZNF675, ADAM15, HECA, H4C13, GLE1, IKZF4, KLHL22, RXRB, CEP43, KIF1A, TAB1, FSHR, LY6G5C, RPS3A, ADGRF1,
PAX9, NEK2, SH3PXD2A, RPS15A, MCPH1, HMHB1, MTNAP1, TBX5, C13ORF41, GET3, KRT37, SKAP2, SLC39A9, KIAA0509, HTR7P1, ZSCAN12, LOC100130741, GNAO1, CDC40, HSPB6, DDX28, LMTK2, ASB7, HGC6.3, HNRNPA3P1,
GNAT1, ATF2, PRPH2, PCNA, RUSF1, LOC57399, PURG, ROBO3, STMN3, POU6F1, C3, ROS1, MAPKAPK5-AS1, OTUD7B, LDHB, JPT2, SMAD9, AP4E1, ADRA1B, TTC1, OSGIN2, NIN, WNT8B, USH2A, LOC79999,
TBR1, FIRRM, SPACA1, MLLT10, CDK13, TEF, LDHAL6B, RPS12, NIPSNAP1, RS1, IGHV5-78, TRMT9B, PARP2, CHRNB1, TNNI3K, ZNF440, NTN1, FUT5, TYMS, TRAF6, SCAND2P, IGH, ARL2BP, HUNK, CPS1-IT1,
CDK4, FAM224A, POMT1, AP5S1, NAG18, KLHL35, BORCS8, SERINC1, USP49, SCN1B, NECTIN1, HCRT, POLDIP3, CDK19, BRF1, TBCCD1, FAM110D, TUBA4A, TAPT1, H2AX, COQ8A, PDC, NUP205, SERGEF, CDKAL1,
LOC1720, KDM4D, EDDM3A, ZNF549, CABP5, FOXL1, DCTN6, TIGD6, HERC3, PFN1, FZR1, VN1R1, LBR, DRD3, GLRA1, NPY2R, ZNF384, SYNC, ADRB3, PSG3, MS4A2, ASIC2, LINC00588, TMEM209, TACR1,
ADRA1D, TMEM156, JPH2, EPB41L4A-DT, CLCC1, TRD, PROS1, PGRMC1, CNTRL, SPAM1, KANK3, ZNF345, RPE65, TMCO1, BAIAP3, NDUFA9, NF2, POU3F4, HFE, NOL12, AMELY, ATP8B3, KCNC3, RAD51, TRPC6,
STAT4, WTAP, OR10C1, KIR3DX1, MAP7D3, GRAP2, ZNF41, CDC20, PTTG2, ZNF428, GPR25, ZKSCAN3, CLCF1, ITFG2, INSL6, HEXA-AS1, IL2, MAGEC3, KRT83, SETMAR, ATP2B3, PRKAG2, KLHL29, HCRTR1, MST1R
